Set: Alternative Epigenome Cml Remission GSE144119 1
Species: Homo sapiens
Database: Enrichr library RNAseq Automatic GEO Signatures Human
Study: GSE144119
Set type: genes differentially expressed between conditions of a GEO RNA-seq study

Up-regulated or higher (250):
FCAR, FOSL1, CILP2, PRDX3P1, LRRC37B, RNF168, BPI, GSTO2, YPEL5, ARHGAP29, PHACTR1, INTU, FGF13, KIAA1958, ACTG1P3, CYP4F2, VAT1, MGLL, ADGRG3, TMEM45A, HTRA4, HDC, NAPG, LCN2, ROCK2,
KIF1B, YAP1P1, MTND4P14, ERVK3-1, RP11-226E21.4, PIP4P1, TTC7B, WDPCP, CLTCL1, BAIAP2L1, TBC1D7, APOA2, CD83, APOM, KCNAB3, NFKBID, VAMP3, BRI3, KLF7P1, B3GNT5, XRCC2, RP11-927P21.5, RNF32, CNKSR3, FOSB,
ZNF471, CACNA1A, EIF5, RALGAPA2, TMEM266, NR1I3, OSBPL1A, KIAA0825, TRA2B, GOLGA6L22, CRISP3, PGLYRP1, MACROH2A1, AP5B1, CCNH, MAFG, ARF4, CEACAM8, GYG1, RP5-1099D15.1, CD63, PTTG1P1, ADCY2, NTNG2, S100A9,
ANXA3, LOXHD1, DYNAP, RP11-756A22.7, TTC39A, TSPAN3, PDE6A, CDADC1, DGKG, G0S2, RP11-644F5.10, PRPF38A, PBX3, PADI4, ITPRID2, MORC4, TRIB1, SLC22A15, SLC18A2, SLC71A3P, PTS, KLF5, RANBP9, USP6NL, MTMR7,
CKAP4, S100A8, SHB, PSTPIP2, PIWIL4, RREB1, HK3, STPG1, TGM4, DOP1B, RGL4, MPO, CAMP, MECOM, NANOG, CPEB2, BLOC1S6, ZNF700, HP, CCIN, TUBB4B, CDA, P2RX1, TUBA1C, GCNT7,
LTF, MCTP1, LRRFIP2, ADCY4, SPINT2, CITED4, ALDH3B1, CHPT1, LDHAP2, CNTLN, DEFA3, KIAA1328, IVNS1ABP, RFLNB, TMEM170B, AGTPBP1, TCN1, ALDH7A1, ANKRD22, TOMM40L, USP49, SV2C, RNASE2, SLC6A17, FUT4,
NR4A2, TENT5A, CFAP54, CEACAM1, ZC3H11D, CYP1A2, SORT1, ARL5B, CD24, RP11-56B16.2, GPR84, TPM3, ATF4, MSRA, DDX18P1, MARK2P8, LOXL3, P4HA2, CTD-2311M21.2, NEDD4, CNTROB, JMJD6, S100A12, SLC24A3, TTLL5,
CAVIN1, RP11-571F15.3, ZNF394, ABCA13, CCDC85C, DEFA1, ABCC9, BST1, NECAP1, MCEMP1, PFKFB3, FAM241A, RP11-574K11.31, FAM228B, PLEKHM1P1, POU5F1, CCDC122, FER1L5, RP11-317B3.2, RP13-104F24.1, VIM, RP11-692N5.2, ZXDC, ENY2, CLDN11,
RP13-104F24.3, CCDC125, PGAP2, ORC6, ATP8B4, KLC3, MMP8, PIGHP1, DEFA4, NFYA, DEFA1B, CCNL1, CDYL2, FCER1G, KLF7, AC006978.6, CAPN3, RAVER2, ADAMTSL3, CTD-2301A4.3, CLEC5A, CNNM2, GRAMD4P3, CCDC80, MS4A3,
RELT, RP11-379K17.9, RP11-315D16.2, GLA, SHC4, TPM1, S100P, NAP1L4P1, MIPOL1, ETF1, FAM151B, DOC2B, INO80C, MAGIX, SRSF9, CTDSPL, KMT5A, ITPRIP, CTD-2554C21.2, ATP11A, SCN9A, PTX3, RP1-179N16.3, ST7L, PGD

Down-regulated or lower (250):
SIT1, WDCP, MRPL50, CYP2S1, TMEM186, RIOX1, MFAP1, PRDM1, TRBJ1-3, RAB39B, IGHV3-72, CD40LG, TRGV7, CDH2, PTPN4, MOCS3, PIANP, ZNF28, CCR2, ZNF17, ZBTB39, NCR3, COL6A2, PABIR1, TRIM32,
POFUT4, IGHV3-48, CCR4, MRFAP1L1, PURA, KLRC2, SH2D1A, RPP38, FASLG, IL27RA, CD3G, MSANTD2, ZNF419, MARS2, RRAS2, KLRG1, PRMT6, PDGFD, DUSP7, SBK1, ADRB2, RAB29, S1PR5, NCALD, INO80E,
ZNF624, ZNF737, CACNA2D2, CDHR1, PARS2, PYGO2, CTU1, WDR5B, FAM78A, C19orf12, TIGD2, KLRK1, DYNC1H1, ABCB1, DHFR2, GPR18, CXCR6, TBX21, TRAV1-2, MATK, ZNF468, CCDC127, SLC25A53, ZNF853, WDR89,
DTHD1, ACKR3, USP28, UTP25, TRGV3, DORIP1, AGAP1, ZNF691, IGIP, ZNF540, SLC7A6OS, ZFP3, HYOU1, F2R, NOG, ZNF816, PLPP6, ZC3H10, FADD, FAM3C, ABHD6, HOPX, HOXB2, CCR8, ZNF287,
MARCHF9, ZNF845, ZNF48, TIGD3, TRGV1, KLRD1, ZNF501, ENPP5, GEMIN6, ZNF671, CD180, DOLK, MRM2, GGACT, MYCL, ID3, NCR1, EFNA3, MED11, SMG8, RPL7AP64, ZNF783, C15orf40, CXXC5, PHAX,
TRDC, ZNF543, FNBP4, TBC1D31, ZNF2, TTC22, SAMD3, DENND4C, CDC37L1, CALHM2, ZSCAN22, FZD2, GCN1, PUS3, OLFM2, PAFAH2, OLIG2, ZBTB6, LIX1L, ZNF764, TMEM121B, B4GAT1, ALG2, TRGV8, PRR3,
CYP2U1, HGH1, JAKMIP2, GPR171, ZNF174, FCRLA, RPL4P1, MED17, CCR5, ADGRG5, ZNF836, UBQLN4, KCNE3, NCOA5, GPR183, TMEM109, MYO1E, SART3, UBFD1, C21orf91, PRR5, ZNF786, ZNF322, TRGV2, IL12RB2,
LPAR5, METTL18, PHF23, BHLHE41, GIMAP7, GSPT2, CMTR2, ZNF232, BBS10, SIGLEC17P, RBM12B, ZFP90, ITPRIPL1, ARL14EP, KLRC4, AASDHPPT, CTAGE7P, PHLDB2, B3GALT2, URGCP, LFNG, ZSWIM3, C2orf42, AMER1, YAE1,
CD160, TULP3, ZNF416, CCR6, LAX1, EOMES, CSTF2T, TRIM65, ZNF253, DENND2D, SLC4A10, RORC, KLRF1, FANCF, ZBTB14, AKAP5, CCDC102A, INTS5, TP53RK, HMGB3P32, PJA1, PRAG1, MRPL10, ZBED8L, DGKK,
ZNF436, C1orf74, PTCH1, PRF1, ZCCHC18, DDX31, FYCO1, PTRH2, MYO5B, HYLS1, ZNF217, FBXO21, TRBJ1-6, PCDH1, PTGDR, ZBTB9, CTTNBP2NL, CD248, BCDIN3D, PLEKHF1, MSANTD4, AGFG2, ADAMTS1, CXCR3, MAGEE1
